# NR4A1

Organism: Homo sapiens
Source: Harmonizome dataset LINCS L1000 CMAP CRISPR Knockout Consensus Signatures
Set type: gene perturbation
Association: gene-gene associations by differential expression of gene A following perturbation of gene B
Measurement: gene expression by L1000 assay

nuclear receptor subfamily 4, group A, member 1. This gene encodes a member of the steroid-thyroid hormone-retinoid receptor superfamily. Expression is induced by phytohemagglutinin in human lymphocytes and by serum stimulation of arrested fibroblasts. The encoded protein acts as a nuclear transcription factor. Translocation of the protein from the nucleus to mitochondria induces apoptosis. Multiple transcript variants encoding different isoforms have been found for this gene. [provided by RefSeq, Jan 2011] (NCBI Entrez Gene Database, 3164)

Increased expression (249):
XIC, CXCL8, STEAP1, CCL20, TFPI2, ERAP2, RGS4, SCN3A, PITX3, LCN2, DOK5, ARMCX2, PHACTR1, WFDC2, AKT3, FCGBP, FKBP11, SATB2, ADD3, ZBTB10, CLDN8, CDH2, PMEL, PENK, SYT1,
MYB, LPAR6, EPCAM, CHAC1, SNAP25, DDX11, RPS26, BTK, IKBKE, BCL2A1, CEACAM1, SRPX, BAMBI, ZBTB18, LEF1, THBS1, TREM1, LYN, AZIN1, TRIB2, RGS10, TSPAN31, PLCB1, OGA, GPM6B,
CXCL1, PARM1, PCP4, FEM1C, BTF3P11, NOX1, SERINC5, CDH1, ALOX5, MT1X, ICAM2, ARHGDIB, NME5, PELI2, HMGB2, SLC4A4, RCBTB2, REEP5, DDAH1, CNN3, PLP1, DNMBP, PEG10, TUBB2A, TIMM22,
SMURF2, RNF144A, MPPED2, TYR, COBL, ARHGEF6, FAM171A1, AOC1, NAP1L3, TKTL1, GNG7, NECAP1, NGRN, PTP4A1, LYRM4, PDP1, ACP3, PDCD4, HTRA1, HSD11B2, PLAAT4, KRT15, MARCKS, OCRL, NMRK1,
GAP43, MAP2K6, DIAPH2, RUBCNL, MACIR, RCAN1, DCT, AMACR, GALNT1, KLF10, DPP4, IRX5, MS4A12, GREB1, KDELR3, ZNF277, COL6A3, SPATS2L, NEU1, MT1E, CORO2B, ARMCX1, CNOT4, CRABP1, EDNRB,
ENPP1, MYO1B, KCTD12, SCG5, SLC26A2, TOX, H2BC5, BEX1, NELL1, CALB1, FABP5, NT5E, AP2B1, NAV3, CYP1B1, ELOVL2, CEMIP, FAR2, CLDN7, EFNB2, SLC2A3, BCL10, ICA1, ATP6V1D, STMN2,
TPK1, TSPAN7, GOLT1B, CDH17, RDH11, SMS, CLDN3, CXCL3, ARHGAP15, ADK, CDKN1B, YWHAZ, DNTT, CHD7, GPA33, DPH5, MMP8, SLC1A1, CNN1, GLUD1, ST3GAL6, FAM117A, EYA2, IFT20, TARP,
GNA13, TMC5, ARPC1B, AP3S1, CYTL1, OARD1, C1orf54, MEG3, RGS20, MRPL40, CA12, NRIP3, POSTN, IMPA1, DNAJB4, NUDT11, RGS1, YPEL5, ZSCAN18, CD3D, TMEM87A, RIPOR2, SRPX2, DEPTOR, DMAC2L,
MEN1, CEACAM7, PNMA2, TFF3, CD177, AGTR1, SSR1, SWAP70, CD48, SGCG, TMEM168, LTBP1, RGS17, TRIM8, SLC15A2, HSPB1, DCUN1D4, AQP9, KDM5A, CD27, CDC42EP3, S100B, IGFBP5, SOCS2, ASTN2,
SHOC2, SORBS2, CLCA1, SYBU, CDH6, MDM2, FABP1, MRPL35, BACH2, CYP51A1, SYT11, CTNNA2, NPY, PTEN, EIF3E, CRIPT, ALOX5AP, ALCAM, ZFP36L2, TMEM35A, GYPC, RTCA, F2RL1, MT1H

Decreased expression (249):
DNAJA3, CA2, RPS4Y1, KYNU, FABP4, EEF1A2, MAP7, S100A8, KRT7, HBB, KRT17, IMPA2, PSCA, PPL, LY6E, TGFB1, S100P, CD40, CALML5, CSK, LYPD3, TNNT1, AKR1C3, LIMCH1, TIMP1,
SLCO4A1, SLC38A1, BST2, HOPX, ACTN4, AKR1B10, CXCR4, AURKB, SLC6A8, ALDOA, LGALS1, TGFBI, PMP22, HSPB8, GABRE, CXCL9, SEMA3C, TMEM45A, FZD2, AKR1C1, SERPINB5, FGFR1, OBSL1, ACKR3, GPX3,
MAGEA3, AKR1C2, COL4A6, MTA1, KRT18, CD36, MGLL, TNFAIP2, TENT4A, LAMA5, EIF1AY, MMP2, BCAP31, PHACTR2, STAT3, ADO, TNS3, MYBL2, KRT16, ORC1, PTGIS, AMIGO2, S100A4, KDM5D, AQP3,
COL7A1, FBLN2, AKT1, FASN, RNH1, SEPTIN10, CRIP2, STIP1, NNMT, TRIB3, IARS2, RTN2, CFD, SUB1, ANXA10, VWF, ID1, PLCXD1, SOWAHC, CPS1, TIMM17B, MSLN, MGRN1, FILIP1L, MAN2A1,
PDGFRA, BAD, TRIM16, CLU, PDZD2, PITX1, CYP26B1, CCNE1, SLIT2, PLPP2, NID1, CXCL14, G6PD, DRAM1, PAFAH1B1, KRT14, MYRF, ZBED1, ENPP2, PCSK6, TMEM165, ARNT2, POLR2I, CDA, SIK1,
S100A2, P4HB, DSE, CST3, IRAK1, IL13RA2, C1R, TNNC1, PLXNB2, BRD4, CHIC2, NMU, RBMS1, PDLIM7, CXCL10, KAZN, KRT8, PPFIBP2, RBM38, FARSA, BMP4, SPHK1, EPS8L2, CLCA2, NR2F1,
SDC4, CD70, SNRPB, SLC25A6, RAD23A, NHERF1, MAPKAPK2, PRDX2, PGD, FGFR3, GPAA1, LY6D, SYNM, ABLIM1, FZD5, NUCB1, RTL8C, CENPB, EGLN3, HBD, BTBD3, SLCO3A1, METRN, CLIC3, HMOX2,
TLE4, PTP4A3, COXFA4L2, NXN, POR, ASF1B, TFRC, TFF2, MN1, PAX6, IL32, MYLK, TRIM28, KANK2, HOXC6, TYMP, DGKZ, CDC34, CRCT1, CDR2L, ESPL1, ABCC1, TBC1D2B, C1S, NT5DC2,
ABCB6, MNAT1, LAMB3, NIT1, ALDH3A1, LGR4, CFH, AKAP8, ITPR3, RAPSN, COL4A5, PAFAH1B3, CDC20, ABCA2, ACADVL, CTSL, MAEA, GNAS, TNNI2, RUNX3, MFAP5, SH3GLB2, ZNF185, SLC31A2, NLRP2,
ADCY3, ELP1, AOC3, IRF8, MEOX1, FOXM1, GBP1, HOOK2, SFRP1, EGR2, UBL4A, CA9, ELANE, WNT5A, SERPING1, TFAP2C, BLVRB, DHRS2, SLC4A2, NUP85, SULT1A1, PLEKHM2, VPS72, HMOX1

Link: https://ncbi.nlm.nih.gov/gene/3164
